CPC012 MCF7 24H-BRD-K89626439-10.0
Homo sapiens, Enrichr library LINCS L1000 Chem Pert

Set type: genes differentially expressed after treatment with a drug or compound
Resource: https://clue.io/

Up-regulated or higher (29):
GPC4 CCDC25 TG ITGB5 TCTA CRELD2 COPZ1 PTMA MAPRE3 ULK2 NOX4 PDE4DIP ESR1 HUS1 NR3C1 ITGB2 CACNA1G TM4SF1 CBLL1 ABCF2 HNRNPA3 FZR1 INF2 CALU EAPP
CHD5 CMAS KBTBD2 TAF1A

Down-regulated or lower (32):
- ADAMTS7 (ADAM metallopeptidase with thrombospondin type 1 motif 7)
- AIMP2 (aminoacyl tRNA synthetase complex interacting multifunctional protein 2)
- AK2 (adenylate kinase 2)
- ATP5MG (ATP synthase membrane subunit g)
- BCKDK (branched chain keto acid dehydrogenase kinase)
- BCL10 (BCL10 immune signaling adaptor)
- BSPRY (B-box and SPRY domain containing)
- CACYBP (calcyclin binding protein)
- CD84 (CD84 molecule)
- CD86 (CD86 molecule)
- CENPS (centromere protein S)
- CLN5 (CLN5 lysosomal BMP synthase)
- DAXX (death domain associated protein)
- DENR (density regulated re-initiation and release factor)
- DR1 (down-regulator of transcription 1)
- DSG2 (desmoglein 2)
- EFCAB14 (EF-hand calcium binding domain 14)
- EGFR (epidermal growth factor receptor)
- ESRRA (estrogen related receptor alpha)
- GNB5 (G protein subunit beta 5)
- GRK3 (G protein-coupled receptor kinase 3)
- HROB (homologous recombination factor with OB-fold)
- JMJD6 (jumonji domain containing 6, arginine demethylase and lysine hydroxylase)
- NAXD (NAD(P)HX dehydratase)
- NFKBIA (NFKB inhibitor alpha)
- NTRK2 (neurotrophic receptor tyrosine kinase 2)
- NUP160 (nucleoporin 160)
- SATB1 (SATB homeobox 1)
- STAT5B (signal transducer and activator of transcription 5B)
- TIMM17B (translocase of inner mitochondrial membrane 17B)
- TOR1A (torsin family 1 member A)
- ZMIZ1 (zinc finger MIZ-type containing 1)
